# ARHGAP21

Organism: Homo sapiens
Source: Harmonizome dataset CM4AI KOLF21J CRISPRi Gene Perturbation Atlas
Set type: gene perturbation
Association: gene-gene perturbation associations by differential expression of gene A following perturbation of gene B
Measurement: gene expression by RNA-seq

Rho GTPase activating protein 21. ARHGAP21 functions preferentially as a GTPase-activating protein (GAP) for CDC42 (MIM 116952) and regulates the ARP2/3 complex (MIM 604221) and F-actin dynamics at the Golgi through control of CDC42 activity (Dubois et al., 2005 [PubMed 15793564]).[supplied by OMIM, Mar 2008] (NCBI Entrez Gene Database, 57584)

Increased expression (233):
BEAN1 CSF1R LOC122539214 DND1 FERMT3 SCN4B PAX7 TBC1D26 LMNTD1 SLC23A3 C1QTNF7 LRRC25 MYL5 TFAP2E GCNT3 ASGR2 EDN3 MYO1A TMEM225B MAP3K7CL BMP8B BATF TLX3 ZNF230 C19orf38
SLC6A4 MAGEA4 NANOS2 UCP1 CCL5 FREM1 ADTRP TNFSF15 MILR1 BRINP2 ASMT MMP20 CORO6 PRDM12 RASSF6 LGALS4 LDHC MYL4 TPPP RTP3 KRT72 GNG13 C9orf152 TMEM71 LCN10
MOGAT3 CRX DLX4 DTNB MAGED4 COPZ2 HES2 HTR6 LOC124900192 STING1 BEND2 CYP21A2 KRT86 MLN TMEM40 ASB4 MYL10 LEKR1 ZNF724 SMIM41 LRTM3 FAM90A11 SPATA31H1 ZNF892 THSD8
H4C15 MTLN CBY2 GARIN1A PRDM6 ABHD15 CNTFR EDAR NXPE1 GGT5 PRB4 PVRIG UCK1 MS4A6E PIGZ LOX GOLGA6L4 CKM GLI2 OVOL1 PIWIL3 GZMM TFEB DMBX1 LRIT3
UROC1 ANXA13 SIX6 TMEM132C RORC OAZ3 HSPG2 PLET1 CBX8 CYS1 SHISA8 MUC19 ALOXE3 ISLR IL1A RIMS1 SPATA31E1 PLA2G4E C17orf107 APOH RSAD2 MR1 CNTF EFCAB9 HCRT
TNR BTNL8 C6orf15 EGR2 HSD11B1 CD27 CD247 EFCC1 LY6G6D TSPAN16 FAIM2 MEIS1 CCDC78 EOMES DAPL1 CTSS ILDR2 SPATA9 MAP7 LY6G6C MYPN AMH ANKRD53 SCNN1D USP16
ZIM2 MB PRND A1CF POTEF FUT6 MNX1 ICAM5 LPA DNAH8 IL17C TSKS TRAM1L1 PARP15 PADI3 BPIFC SAP25 IFNK CCNK AMIGO3 ALDH1A2 FZD1 TMIGD2 PNLDC1 ERAP2
PMCH LCP2 FAM81B RBP4 GRM2 ACTR3C DAND5 SLC7A4 L3MBTL3 CD46 DOCK5 NR6A1 CCDC159 PLEKHD1 RBM4 RDH12 ADCK5 RABEP2 SLC48A1 LRRC56 TOMM40L HS3ST4 LRRC19 TTLL1 MPST
VTI1B ARRDC3 EBNA1BP2 ELAPOR2 ARHGAP12 NDE1 MED23 ABHD18 BBS4 CDON PTPN13 FXYD5 SLC33A2 ANKRD18A ACER3 MMUT DMXL1 METTL25 SFXN4 COA5 TIMELESS C2orf42 ARHGAP11B BRMS1 AGBL2
HIC2 CTU1 KCNMB3 SPG11 SPATA21 ADCY2 TAF8 GLCE

Decreased expression (127):
- NOTCH4 (notch receptor 4)
- ZNF287 (zinc finger protein 287)
- PKD1L3 (polycystin 1 like 3, transient receptor potential channel interacting)
- MTPN (myotrophin)
- NOXA1 (NADPH oxidase activator 1)
- CSGALNACT1 (chondroitin sulfate N-acetylgalactosaminyltransferase 1)
- PSMD11 (proteasome 26S subunit, non-ATPase 11)
- AIP (AHR interacting HSP90 co-chaperone)
- SLFN13 (schlafen family member 13)
- LAMP3 (lysosome associated membrane protein 3)
- ABCC9 (ATP binding cassette subfamily C member 9)
- UGP2 (UDP-glucose pyrophosphorylase 2)
- PDCD2L (programmed cell death 2 like)
- LSM2 (LSM2 homolog, U6 small nuclear RNA and mRNA degradation associated)
- OR2H2 (olfactory receptor family 2 subfamily H member 2)
- ARSD (arylsulfatase D)
- RAB25 (RAB25, member RAS oncogene family)
- CD68 (CD68 molecule)
- LRRC38 (leucine rich repeat containing 38)
- MADCAM1 (mucosal vascular addressin cell adhesion molecule 1)
- PLK5 (polo like kinase 5 (inactive))
- YY2 (YY2 transcription factor)
- NKD2 (NKD inhibitor of Wnt signaling pathway 2)
- NAALAD2 (N-acetylated alpha-linked acidic dipeptidase 2)
- LHX1 (LIM homeobox 1)
- AKAP3 (A-kinase anchoring protein 3)
- WASHC1 (WASH complex subunit 1)
- MYL11 (myosin light chain 11)
- CFAP410 (cilia and flagella associated protein 410)
- CCDC92B (coiled-coil domain containing 92B)
- CNNM1 (cyclin and CBS domain divalent metal cation transport mediator 1)
- AHNAK2 (AHNAK nucleoprotein 2)
- HSPA8 (heat shock protein family A (Hsp70) member 8)
- HTR3E (5-hydroxytryptamine receptor 3E)
- C2 (complement C2)
- SPDYE17 (speedy/RINGO cell cycle regulator family member E17)
- TGFBR3L (transforming growth factor beta receptor 3 like)
- TMEM233 (transmembrane protein 233)
- IRF9 (interferon regulatory factor 9)
- RPS21-DT (RPS21 divergent transcript)
- REXO4 (RNA exonuclease 4)
- PCDHA6 (protocadherin alpha 6)
- PLCXD3 (phosphatidylinositol specific phospholipase C X domain containing 3)
- TMEM121B (transmembrane protein 121B)
- CCDC77 (coiled-coil domain containing 77)
- VWF (von Willebrand factor)
- RBM20 (RNA binding motif protein 20)
- EBF3 (EBF transcription factor 3)
- CRYBA4 (crystallin beta A4)
- DNAH10 (dynein axonemal heavy chain 10)
- FAHD2A (fumarylacetoacetate hydrolase domain containing 2A)
- TMBIM6 (transmembrane BAX inhibitor motif containing 6)
- EFCAB8 (EF-hand calcium binding domain 8)
- KIAA1217 (KIAA1217)
- DCLK2 (doublecortin like kinase 2)
- MYH7B (myosin heavy chain 7B)
- ADGRL4 (adhesion G protein-coupled receptor L4)
- TRHR (thyrotropin releasing hormone receptor)
- CYP4Z1 (cytochrome P450 family 4 subfamily Z member 1)
- EIF4E1B (eukaryotic translation initiation factor 4E family member 1B)
- CHAD (chondroadherin)
- SUN2 (Sad1 and UNC84 domain containing 2)
- BEX4 (brain expressed X-linked 4)
- XG (Xg glycoprotein (Xg blood group))
- SELENOT (selenoprotein T)
- TXNRD2 (thioredoxin reductase 2)
- COQ5 (coenzyme Q5, methyltransferase)
- ARHGAP21 (Rho GTPase activating protein 21)
- MMP26 (matrix metallopeptidase 26)
- HK1 (hexokinase 1)
- DHDDS (dehydrodolichyl diphosphate synthase subunit)
- THAP1 (THAP domain containing 1)
- PTN (pleiotrophin)
- PCIF1 (phosphorylated CTD interacting factor 1)
- OTUD6B (OTU deubiquitinase 6B)
- ZBTB48 (zinc finger and BTB domain containing 48)
- WDR82 (WD repeat domain 82)
- SCYL2 (SCY1 like pseudokinase 2)
- DNASE1L1 (deoxyribonuclease 1 like 1)
- SLC4A10 (solute carrier family 4 member 10)
- PKP2 (plakophilin 2)
- FAAP24 (FA core complex associated protein 24)
- ZNF296 (zinc finger protein 296)
- EDC4 (enhancer of mRNA decapping 4)
- SPNS1 (SPNS lysolipid transporter 1, lysophospholipid)
- CACNA1D (calcium voltage-gated channel subunit alpha1 D)
- SPECC1L (sperm antigen with calponin homology and coiled-coil domains 1 like)
- SAMTOR (S-adenosylmethionine sensor upstream of mTORC1)
- SESN1 (sestrin 1)
- HUWE1 (HECT, UBA and WWE domain containing E3 ubiquitin protein ligase 1)
- MANSC1 (MANSC domain containing 1)
- KIF22 (kinesin family member 22)
- PHF6 (PHD finger protein 6)
- MTFR1L (mitochondrial fission regulator 1 like)
- WDR37 (WD repeat domain 37)
- SECISBP2L (SECIS binding protein 2 like)
- PIK3CD (phosphatidylinositol-4,5-bisphosphate 3-kinase catalytic subunit delta)
- FPGT (fucose-1-phosphate guanylyltransferase)
- NUDT1 (nudix hydrolase 1)
- CELSR1 (cadherin EGF LAG seven-pass G-type receptor 1)
- P2RY12 (purinergic receptor P2Y12)
- ZNF280C (zinc finger protein 280C)
- CFDP1 (chromatin remodeling protein CFDP1)
- KDM2A (lysine demethylase 2A)
- DHRSX (dehydrogenase/reductase X-linked)
- BUD31 (BUD31 spliceosome associated protein)
- ZSCAN25 (zinc finger and SCAN domain containing 25)
- RRP1B (ribosomal RNA processing 1B)
- UTP18 (UTP18 small subunit processome component)
- LSR (lipolysis stimulated lipoprotein receptor)
- BNC2 (basonuclin zinc finger protein 2)
- ZBTB44 (zinc finger and BTB domain containing 44)
- ALDH1L1 (aldehyde dehydrogenase 1 family member L1)
- GABRG2 (gamma-aminobutyric acid type A receptor subunit gamma2)
- GPR146 (G protein-coupled receptor 146)
- KCNJ13 (potassium inwardly rectifying channel subfamily J member 13)
- CD70 (CD70 molecule)
- NANOGP8 (Nanog homeobox retrogene P8)
- NIPSNAP3B (nipsnap homolog 3B)
- FAM222A (family with sequence similarity 222 member A)
- KCNS1 (potassium voltage-gated channel modifier subfamily S member 1)
- PDE1A (phosphodiesterase 1A)
- OR2A5 (olfactory receptor family 2 subfamily A member 5)
- BTBD18 (BTB domain containing 18)
- ACOT2 (acyl-CoA thioesterase 2)
- TCEAL1 (transcription elongation factor A like 1)
- DAAM2 (dishevelled associated activator of morphogenesis 2)
